Organism: Homo sapiens
Source: Harmonizome dataset LINCS L1000 CMAP CRISPR Knockout Consensus Signatures
Set type: gene perturbation
Association: gene-gene associations by differential expression of gene A following perturbation of gene B
Measurement: gene expression by L1000 assay

Increased expression (249):
AGR2 HOPX FOLR1 ADGRF5 GNAS GSTP1 DYNLL1 CCND2 RPS4Y1 COLEC12 TGM2 MALL CDC20 MDK SPINT2 NID2 EIF1AY PLAAT3 LAMP5 EDNRA NDNF UCHL1 ARG2 ISLR SLC19A2
TPSAB1 NKX2-1 PCNA DACH1 SC5D CYP4B1 TYMS TENT5A QPCT TBL1X KRT18 KLK11 ZBTB20 SFRP4 ALOX15B MSLN DEGS1 SYNE1 CLIC5 MAGED1 COL5A2 MX1 SLC75A1 PDZD2 PPIE
CPM KDM5D CCDC92 PTP4A3 ATP8A1 CALCA SPRY1 VGLL4 SFRP1 LAMA2 IFI27 PDGFRA CD55 ARHGAP29 RPS6KA2 KANK2 SMAD7 GPX3 TMEM41B AMIGO2 TAX1BP3 NR2F1 MELK MAP9 MYO6
TFPI2 ANXA3 COL14A1 IFITM1 RBM47 CSGALNACT1 CEACAM6 GULP1 DCN TRIO LIMCH1 CCNG2 RNASE1 LAMA5 ANK2 BST2 PCP4 S100A11 SLIT2 GARS1 MAF SFTPD MPRIP CELF2 INHBA
HSPB8 SMYD3 GSTA4 TCF4 GPRC5A RIT1 PPP1R13B LAMP3 CASP10 HGF IFI44L HSD17B12 S100A4 NXN ADI1 SLPI COL4A3 SFTPB GSPT2 WWC3 CD99 LRPAP1 PPIC LAMB1 S100P
CD320 THSD7A TSPAN8 STK26 SECISBP2L IRF9 KRT19 HSPA1A JMJD1C TNNC1 GPX7 ZSCAN18 FBLN1 ALDH3A2 NUPR1 CD81 ABCG1 MXRA5 HOXB2 SPON1 RPH3AL CYFIP2 EFNA1 PTGIS CDKN2A
TIMM17B FUT8 MBNL2 LAMC1 DAPK1 OPN3 TPPP3 ALDH1A2 MMP1 PLD3 RAPGEF2 ZNF589 CREB3L2 MXRA7 SIRT3 ARHGDIB GLS KLK10 CCL18 P4HTM LMO3 MRPS2 PRSS8 GMFG SERPINH1
IFI6 PENK NUCB2 RHOBTB3 PFKM ELN PAEP RBCK1 JAM3 CALCB STON1 PLAT ADAMTS1 MAGEA3 GALC FSTL1 OLFML3 OAS3 FIS1 MLLT3 IFITM2 DOCK9 LPCAT1 GAB2 MYO5C
OAS2 PLBD1 PCLAF ENG TACC2 NAV3 CUX1 NEFH FBP1 PJA1 BAZ2B MICAL2 MGP ARHGEF2 ZDHHC11 GRIA2 TMSB15A FOXO1 PPA2 FZD2 LZTS3 KLK5 NPC2 PAM TRIP6
SYT17 ADGRL2 SLC2A6 FILIP1L N4BP1 EFNB2 ACACA CSRP1 MGST2 CLGN LTBP2 ARHGEF10 COMP CARMIL1 HOXB6 SLC48A1 PPP1R9A SEMA4D ANKRD11 KIF5B FBLN5 LAT2 GGT1 TSPYL5

Decreased expression (250):
CA2 FCGBP TUBB2A F3 ADAM28 SLC6A8 SERPINA1 PRR7 ARNT2 ZIC1 XIC AK4 CAMK2N1 TNC TXNDC9 F12 ADH1C TRAF3IP2 EIF5A OLFM1 ADAMDEC1 ADM SERPINA3 VNN1 SLC16A1
PADI2 IKZF1 THBS1 EREG RASGRP1 LYZ CD40 CD83 PROM1 H2AC6 KRT23 PTPRZ1 SLC22A4 BCL2A1 APOC2 UBE2E3 ANXA10 RAD23B SLC5A6 IKBKE KLF4 LGALS4 CSTA DNAJA3 NDFIP1
NDRG2 UGT2A3 ERAP1 PTHLH PITX3 SLC39A14 NFKBIE IL13RA1 GNA13 GREM1 PLP1 EDN3 ETFB A1CF LINC00623 ZNF395 FABP7 UGT2B15 CXCL12 HMGCS2 ATP1A1 FABP1 NOSIP TFDP1 POLE3
DAXX CD1E MUC5AC CDK14 ALDH5A1 ITIH2 CLCA4 TERT PDZK1 PDE4B GLUL ASB13 INSM1 CXCL14 TOMM20 MREG MS4A12 PITPNC1 SPIB PAH DDX21 TCF7 YWHAZ PRKCQ TFRC
NDUFB5 ACKR3 UGT2B28 PCK1 S100A7 ACOX2 LTF GBA3 WFDC1 DHRS9 ASPH MARCKS HNMT GABRP ROBO1 CIAO3 CD3E PIPOX ITGA6 ORC1 PRPF4 COL18A1 IL7 BIRC3 POU5F1B
RMND1 AGT KRT5 SET CYP3A5 SDC2 CYP27A1 HPD TUBA1A CD59 CRABP1 FCN1 HSD17B2 QDPR CXCL9 DNAJC22 EIF4B DKK4 TLR4 PHC1 ARL14 ASGR2 ADH5 AQP1 CX3CL1
CLCA1 AKR1B10 FERMT1 GAD1 TM4SF5 EOGT AZIN1 GPX2 DAD1 SERPINB5 ZG16 SLC31A2 CD27 NANOG CCR7 FCMR GYPC ARHGEF40 TM4SF4 TMEM14B BCL11A TPM2 H1-2 PLPBP DFFA
CXCL13 DENND1A SHB CES1 RCAN1 ALDH18A1 S100A9 CX3CR1 PARPBP SLC30A10 FOXC1 MYBL1 RSL1D1 SLC4A1 CMPK1 RGCC CPED1 HYAL1 KYNU HEY1 PEX2 KRT20 CALML5 RFNG SLC38A4
FYB1 MRPL36 MAL GPR37 DIAPH2 POU5F1P3 BAALC ETNPPL TGFA FZD1 KLF9 PECR TBXA2R SPAG6 BTF3P11 ARHGAP32 SDC1 DDX1 LGALS2 COPS7A KLF2 MRPS18B BHMT TFR2 PIGR
RNF128 AMBP AQP8 CHST1 HNRNPK CA9 RCN2 PNO1 CNBP PXMP2 PLOD2 BTBD1 SLC31A1 ALB AKR1C4 GJB1 CD58 TESK1 GLUD1 ANG HMGA1 SIRT5 MRPS16 GATM ATG5

Gene list: CA3
carbonic anhydrase III. Carbonic anhydrase III (CAIII) is a member of a multigene family (at least six separate genes are known) that encodes carbonic anhydrase isozymes. These carbonic anhydrases are a class of metalloenzymes that catalyze the reversible hydration of carbon dioxide and are differentially expressed in a number of cell types. The expression of the CA3 gene is strictly tissue specific and present at high levels in skeletal muscle and much lower levels in cardiac and smooth muscle. A proportion of carriers of Duchenne muscle dystrophy have a higher CA3 level than normal. The gene spans 10.3 kb and contains seven exons and six introns. [provided by RefSeq, Oct 2008] (NCBI Entrez Gene Database, 761)
Link: https://ncbi.nlm.nih.gov/gene/761
